Set: MAP4K1
Species: Homo sapiens
Database: Harmonizome dataset LINCS L1000 CMAP CRISPR Knockout Consensus Signatures
Description: mitogen-activated protein kinase kinase kinase kinase 1.  (NCBI Entrez Gene Database, 11184)
Link: https://ncbi.nlm.nih.gov/gene/11184
Set type: gene perturbation
Association: gene-gene associations by differential expression of gene A following perturbation of gene B
Measurement: gene expression by L1000 assay

Increased expression (249):
LSM5, PCNA, TMT1A, TYMS, ANPEP, GNA11, ZBTB18, RPS6KA5, CCP110, NPM3, RTN2, MT1E, SLC37A4, RAD23B, UBR7, KIF20A, NMU, PCLAF, LYZ, SYNE2, AGL, TNC, MT1X, NUSAP1, PXDN,
MAGEA3, LGALS13, OIP5, LMNB1, MAD2L1, MGP, KAZN, CEP57, IMPA2, MT1F, FGFR1, AGPAT5, ELP1, SNX7, MT1H, DPYD, CNN3, SLC24A3, HELLS, TGFBI, CBX3, PSRC1, DHCR24, NDC80, XPNPEP1,
NMT2, NHERF1, DEPTOR, TNNI2, DDAH1, SF3A2, ATAD2, CPA3, GAS1, NREP, PRDX2, MMP2, ITPRID2, MB, NIPSNAP2, SMC2, C1QB, PRC1, CDKN1B, RXYLT1, FSTL1, LAMA4, AZGP1, HNRNPR, RRM1,
TTK, RERE, MYH2, PRIM1, SAP30, HSPA14, SLC27A2, TIMELESS, OGFOD3, ST6GALNAC2, SLC29A1, TXNDC9, GATM, APOB, MYL2, SUMO3, GPSM2, MRPS30, DHFR, RAB40B, YAP1, RYR1, MT1G, CDKN2C, MANSC1,
ACSL1, DIXDC1, LY6E, PLAAT4, GSTA1, KLHL41, MICU2, SRSF1, PIP, STEAP3, FEN1, FUT8, SFRP1, VTCN1, SNX4, HMGN3, TBL1XR1, IQGAP2, RACGAP1, CD164, PROM1, NEK2, GDE1, ZBTB16, NUPR1,
DLGAP5, KCTD14, MCM2, GBP1, NFIC, GGCT, RAD21, PXMP2, TMSB15A, SAC3D1, LBR, LRRC17, INPP5A, TCN1, GGH, PSMA2, C1QA, AKR1C3, NAT1, APIP, PPP2R3A, CCT6A, USP1, MYBPC1, MBNL1,
PDGFC, SLN, PBK, CREBZF, ARHGEF40, NES, DHCR7, LGR4, MT1HL1, SEC63, KIF11, SOAT1, HYOU1, IFI44, COL4A5, IFRD2, MCM5, MYL1, CD320, PHACTR2, SUB1, SVIL, ASPN, MAGEA12, RGS5,
MCUB, PLN, TSPAN6, CHPT1, TGOLN2, ZBTB20, NDC1, TOB1, SEPTIN10, SELENOP, TMPO, AKR1B1, CRYBG1, PEX11A, NLRP2, EXPH5, SDC2, TEAD4, RHOBTB3, DAZAP1, MCM6, SLC7A8, TMEM204, BARD1, TMEM109,
RPA3, COMMD8, MCM4, ABHD3, KCTD3, PBX1, PHC2, GSTM3, CDCA4, POLE2, MGAM, ITGAE, CCNB2, SUN1, KANK2, TECR, SLC46A3, TRIM28, NUP85, SKP2, HMGB2, UGT2B28, NUCKS1, UNG, E2F2,
SYNC, KPNA3, STAM, PFDN4, DCXR, TNNT3, COQ8A, CDC42BPB, NUP43, DSCC1, LRIG1, ADAM10, RAB8A, DEPDC1, LUC7L3, STAG2, MYBPC2, ARL5A, NCAPG2, CA3, GALNT6, DCAF15, DPY19L4, DUT

Decreased expression (249):
EGR1, HOPX, ISG20, ATF3, H2BC5, SAT1, CXCL2, H1-2, DMTF1, S100A9, TUBB2A, RCAN1, PPP1R15A, LAMC2, IFI27, KLF6, INHBA, CXCL3, HSPA1A, HSPB1, RAB25, BCL2A1, BASP1, MMP10, CYP1B1,
DSP, ADM, LAMB3, ECM1, CLDN10, TFPI2, BAMBI, SERPINB2, IER5, SLPI, NT5E, HSPH1, S100A8, SCGB2A1, SORBS2, AOC1, KRT7, LIF, DDIT3, H2BC12, SERPINB6, MAFF, CST1, CRIP1, EYA2,
NVL, S100P, COG7, CSTA, FOSL1, RGCC, MALL, MAP1LC3B, ACOT9, DUSP5, QPCT, KLF4, IRS2, CD83, KLF2, PAPSS2, YPEL5, PRAME, DNAJB1, GPRC5A, ODC1, H2AC6, IL1RN, SCEL, CEACAM6,
CEACAM1, GJA1, MUC5B, HMGA1, COCH, DUSP2, TP53I3, SIK1, EGR2, HSP90B2P, EAF2, CRK, PDE4B, DNAJA1, TSPAN1, NEU1, NR4A3, CPM, AREG, ELL2, SNCA, KRT19, DNAJB9, CXCL1, EZR,
AQP3, RIPK2, GADD45A, TPD52L2, FABP4, RHOF, SELE, REL, BPGM, SLC2A3, HSPA6, GNAS, RGS4, KLK10, SAV1, CHAC1, CLDN4, EGR3, SNHG32, MBL2, AHNAK2, ACOT13, BCL11A, SEL1L3, DEFB1,
NR4A2, RND1, EMP1, IER3, SFN, ABLIM1, NFIL3, LAMP3, SERPINA5, EDN1, GRB7, TCIM, RAB8B, AKAP9, AHCY, ZNF331, TOX3, CDKN1A, RIT1, ETS1, CD200, ADH1B, GLRX, GRWD1, MRPS16,
C3orf52, DNAJC6, CCNE1, PCSK1N, MNAT1, GPX1, NAGK, RHOC, ADCY7, TNFAIP3, KRT6A, FAM30A, ZFP36, ATP6V1F, KHDRBS3, H2BC9, UCHL1, COL7A1, FOSB, MTCH1, TMPRSS4, CLIC2, LUC7L, CXCL8, TUBB2B,
SSR3, DNM1L, DDX11, SCGB2A2, CDK2AP2, THBS2, JMJD6, BLVRB, FTH1, CLCA4, IL6, NELFE, INTS6, SLC25A6, ID2, TAGLN2, CEACAM5, OSER1, NISCH, UPK1B, CLDN8, COG2, RIMBP2, SEM1, LPCAT1,
TMEM176B, GEM, SGPL1, CD52, CCN2, ATF4, CSTB, ZBTB38, NFKBIA, BUD31, USP18, AKIRIN1, POLR2J, TARBP1, CSNK2A2, CLIC3, MDM2, GALNT14, ACTA2, S100A14, TRIM16, KRT14, FOXC1, IFIH1, KLK11,
ASCL1, G0S2, EMC3, CRCT1, STMN2, IVNS1ABP, ANK2, MSMB, TIMP3, ITSN2, ASCC2, SCN3A, PMAIP1, CYBA, C3, TRPM4, RAP1GDS1, MMP19, DYRK3, BIK, H2AC25, CCT7, SPATS2, FOS
